Gene list: CRCGN008_HEPG2_24H:L24
Species: Homo sapiens
Database: Harmonizome dataset Carcinogenome Chemical Perturbation Carcinogenicity Signatures
Description: succinic anhydride 1.26 um perturbation at 24 h in HEPG2 (Carcinogenome)
Set type: small molecule perturbation
Association: gene-small molecule perturbation associations by differential expression of gene following small molecule perturbation
Measurement: gene expression by L1000 assay

Increased expression (26):
- ABCC5 (ATP binding cassette subfamily C member 5)
- STK10 (serine/threonine kinase 10)
- CARMIL1 (capping protein regulator and myosin 1 linker 1)
- MOK (MOK protein kinase)
- PPARG (peroxisome proliferator activated receptor gamma)
- MAPKAPK5 (MAPK activated protein kinase 5)
- MAMLD1 (mastermind like domain containing 1)
- EGF (epidermal growth factor)
- SMARCD2 (SWI/SNF related BAF chromatin remodeling complex subunit D2)
- LPAR2 (lysophosphatidic acid receptor 2)
- HSPA1A (heat shock protein family A (Hsp70) member 1A)
- CHN1 (chimerin 1)
- CDCA4 (cell division cycle associated 4)
- BAD (BCL2 associated agonist of cell death)
- KIF20A (kinesin family member 20A)
- GATA4 (GATA binding protein 4)
- PARL (presenilin associated rhomboid like)
- IFNAR1 (interferon alpha and beta receptor subunit 1)
- EVL (Enah/Vasp-like)
- TIAM1 (TIAM Rac1 associated GEF 1)
- MINDY1 (MINDY lysine 48 deubiquitinase 1)
- ADH5 (alcohol dehydrogenase 5 (class III), chi polypeptide)
- SLC25A16 (solute carrier family 25 member 16)
- CREG1 (cellular repressor of E1A stimulated genes 1)
- FOS (Fos proto-oncogene, AP-1 transcription factor subunit)
- SEC61A1 (SEC61 translocon subunit alpha 1)

Decreased expression (30):
TUBB6, LDHD, HSD17B11, HERPUD1, IARS2, ADI1, MAPK13, SLC7A5, CCNB2, RGS2, PCK2, ALDH7A1, WASHC4, DDIT4, RAI14, ATP6V0B, ERO1A, ACAA1, CRIP2, TXNDC9, EPHA1, RBM6, PRPF4, AKAP11, ITGB1BP1,
EVPL, BHLHE41, NECTIN2, CASP7, ST6GALNAC2
